# Lassa virus_human_peripheral blood mononuclear cells (PBMC)_GDS5058_microbe:127

Organism: Homo sapiens
Source: Enrichr library Microbe Perturbations from GEO
Set type: genes differentially expressed after infection
Resource: http://www.ncbi.nlm.nih.gov/geo/

Up-regulated or higher (328):
ABCD1, ABCG1, ABTB2, ACOD1, ADAM19, ADCK2, ADGRG1, ADORA2B, AGO2, AGPAT4-IT1, AK1, AMFR, ANKLE2, AP5S1, APBA3, ARAP3, ATP2A3, AVEN, AXIN2, B3GNT7, BABAM2-AS1, BAIAP2, BCAR3, BEX1, BICDL1,
BLNK, BMP6, BORCS5, BTBD19, C8ORF60, CA13, CAMK2N1, CASP10, CAV1, CCDC71L, CCL2, CCL3, CCL4, CCL7, CCND2, CCRL2, CD38, CDC25B, CDC42-IT1, CDC42EP3, CDC42SE1, CDH1, CDK2, CDK6, CHIC2,
CHKA, CISH, CLIC3, CMPK2, CMSS1, COPG1, COPS7B, CRIP1, CRIP2, CRKL, CSF3R, CTSW, CXCL10, CXCL3, CYB5D1, CYTOR, DACT1, DAPK1-IT1, DCUN1D3, DENND3, DENND5A, DGAT2, DHRS9, DLG5, DNAAF2,
DNAAF5, DNM2, DOT1L, DUSP14, DUSP4, DUSP5, DVL3, ECE1, EDN1, EEF2K, EGR1, EGR3, EMP1, ENTPD7, EPAS1, ERV3-2, F3, F8, FCGR2B, FEZ1, FLNB, FNIP2, FOSB, FOSL1, FURIN,
G0S2, GADD45A, GCLM, GCSAML, GET4, GNG7, GOLPH3L, GP9, GPR18, GPR84, GZMA, GZMB, H1-10, H2AC18, HAVCR2, HCAR3, HES4, HMGN2P46, HSPB1, ICAM1, ICOS, IFIT1, IFIT2, IFITM10, IGFBP3,
IGFBP4, IL1R1, IL1RN, IL2RA, IL2RB, IL33R, IL6, INPP5A, IRF1, IRF4, IRF9, ISG20, ITGA2, ITGAX, ITPR3, JAG1, KDM6B, KDM7A-DT, KHDRBS3, KIF21B, KIR2DL3, KLHL21, KLRD1, LHFPL2, LILRA5,
LIMK2, LINC00294, LOC100131541, LOC100133660, LOC100190986, LOC100288781, LOC100289049, LOC100506395, LOC100506684, LOC100506935, LOC100507153, LOC100507281, LOC100507286, LOC114224, LOC731424, LOC90834, LTBP1, LY6K, LY86, LYPD3, LYSET, MAFF, MAML3, MAMLD1, MAP2K3,
MAP4K4, MAST4, MCOLN2, MIR155HG, MIR4435-2HG, MMP19, MNMIP1, MTPN, MYADM, MYC, MYH9, MYLIP, N4BP2, NAB2, NAP1L2, NCOR2, NCR3LG1, NCS1, NFAT5, NFKB2, NFKBID, NIPAL4, NKG7, NLRP3, NOTCH2,
NPC1, NR4A1, NR4A2, NRIP3, OASL, OLIG1, OSBPL5, OSBPL7, P2RX1, PALM2AKAP2, PCED1B, PDXDC2P, PER2, PGAP1, PHLDB3, PIM1, PIM2, PIP5K1C, PITRM1, PLBD1, PLCXD1, PLEKHG1, PLPP3, PMAIP1, PPP1R15A,
PPP1R16B, PRF1, PRKAG2, PRKCQ, PRKX, PRKY, PRSS23, PTX3, PXN, QSOX1, RAI2, RASGEF1B, RETN, REXO4, RFLNB, RGPD1, RGS3, RHOF, RNF19B, RPS27, RPS4Y1, RPS6KC1, S1PR3, SDS, SEMA3F,
SERPINB9, SGK1, SH2D2A, SH3RF1, SIDT1, SIK1, SLAMF1, SLC30A4, SLC35B2, SLC35E4, SLC7A5, SLC7A5P2, SLC8B1, SLC9B2, SLCO4A1, SMG1P3, SMG1P5, SNAI1, SNORA28, SNRNP40, SOCS2, SOS1-IT1, SOWAHC, SPAG4, SPHK1,
SPINK1, SRSF6, SSBP3, STARD8, STT3A, SWT1, TAF4B, TAF5LP1, TAMALIN, TBC1D7, TESPA1, TGFB1, THBD, TIGIT, TLNRD1, TLR5, TMEM156, TMEM158, TMEM163, TMEM41B, TMEM65, TMEM88, TNF, TNFAIP6, TNFRSF12A,
TNFRSF18, TNFRSF4, TNFSF14, TNFSF15, TNS1, TOMM22, TP53BP2, TPCN2, TPD52L2, TRIM41, TRIO, TRIP10, TRNP1, TTYH2, UPP1, VPS37B, WHRN, WNT10A, XCL2, ZC3H12D, ZC3HAV1, ZDBF2, ZDHHC11, ZFP37, ZFTA,
ZNF165, ZNF570, ZNF697

Down-regulated or lower (272):
A2M-AS1, ACKR3, ADAMDEC1, ADAP2, AFF3, AHRR, AKAP19, AKR7A2, AKTIP, ALDH1A2, ALG8, ANKRD36, ANXA4, ARHGAP19, ARHGEF6, ARV1, ASCC3, ASCL2, ATG4C, ATP10D, BAG2, BBS2, BNIP3, BORA, C17orf58,
C2orf76, CAPG, CAVIN2, CCDC14, CCL22, CCL24, CD14, CD226, CD300LB, CEBPD, CEP192, CETN3, CILK1, CLC, CLEC1B, CLEC5A, CLIP2, COMMD8, CRYBG3, CRYZ, CSF1R, CTSO, CXCL11, CXCL5, CXCL6,
CYP1B1, DBNDD2, DHRS7B, DIAPH2, DKFZP451A211, DOCK2, DPAGT1, DPYD, DZIP3, EBNA1BP2, ELMOD2, ELOVL7, ERAP2, ERMP1, EXOC2, FAF2, FAM111A, FAM217B, FANCL, FBH1, FCGR3A, FCHSD2, FGD4, FGL2, FKBP3,
FLVCR1, FPGT, FPR1, FSD1L, FTO, FUCA1, GAS1, GAS2L1, GFI1B, GGCT, GIMAP2, GJB2, GNG11, GPN3, GREM1, GRK3, GTF2H2B, GTPBP2, GUCY1A1, GUCY1B1, GUF1, HEATR5A, HERC2P9, HIP1, HOXA5,
HSPH1, HTRA1, IDE, IDO1, IFI35, IFI44L, IL13RA1, IL1R2, IMPACT, ITPR2, JDP2, KBTBD6, KCNE3, LACC1, LAMP3, LGALSL, LIPT1, LOC100505500, LOC100506661, LOC100509635, LOC100510377, LOC100510692, LOC100996286, LOC283357, LPAR1,
LPCAT2, LPP, LRRC58, LRRK2, LSM6, MAP3K7CL, MARCHF1, MBTPS2, MCM9, MEN1, MERTK, METTL18, MGLL, MGST1, MICB, MILR1, MITF, MLH3, MLKL, MOSPD2, MRPS28, MTIF2, MTOR, MTX2, MYOF,
NAGPA, NBAS, NCF1, NCF1C, NCSTN, NIBAN3, NLRC4, NME7, NNT-AS1, NOG, NQO1, NT5DC1, NT5E, NUP37, NXPE3, OAS1, OMA1, ORAI3, OVOS2P, P2RY2, PAPSS1, PCGF6, PDHX, PDK4, PET117,
PGD, PID1, PIP4P2, PLA2G4A, PLA2G7, PLXDC2, POLR3GL, POLR3K, PPBP, PPIH, PPIP5K2, PPP1R17, PRKCA, PRMT3, PROCR, PRR16, PTCH1, PYGL, RAB7B, RASSF4, RBM11, RCBTB2, RGL1, RGS18, RHBDD3,
RHEBL1, RMDN1, RMI1, RNASEL, RNF135, RPS6KA1, RTN1, RTP4, RWDD4, RXYLT1, SAMD9L, SCG5, SCO1, SDC2, SKA2, SKAP2, SLAMF8, SLC25A20, SLC27A3, SLC35A1, SLC39A10, SLC66A3, SMIM20, SPEN-AS1, SPX,
SRD5A1, SRD5A3, SREK1IP1, SUMF1, TAF13, TALDO1, TATDN3, TCEAL4, TENT5A, THBS1, TLR8, TM6SF1, TMED7-TICAM2, TMEM170B, TMEM192, TMEM209, TMEM45B, TMEM87B, TNFSF13B, TRAPPC11, TRMT13, TSEN15, TSIX, TTC7B, TUBA4B,
UBE2E2, UBE2QL1, UTRN, UVSSA, VCAN, VPS13B, VPS33A, VPS45, WIPI1, XIST, XK, YEATS4, ZBTB20, ZBTB41, ZFP62, ZFP64, ZNF25, ZNF354B, ZNF431, ZNF518A, ZNF565, ZNF675

Study: GDS5058
